# TET1 (DataSet_03_347)

Organism: Homo sapiens
Source: KnockTF
Method: differential expression after knockdown or knockout of a transcription factor or cofactor; direction is not given

Most changed genes, in the source's order (499):
NTM, CXCR4, SERPINB2, MMP1, PDE1C, DSC2, PIK3AP1, AS3MT, ANO3, FRMPD4, CPVL, AFF3, TFCP2L1, SV2C, ROBO1, LCP1, SOX4, NALF1, MTRNR2L6, KISS1, HLA-DRB6, NAP1L3, LOC643201, GRAMD1B, CLIC5,
SCN10A, ADD2, NLRP10, ANO2, HDX, PCDH17, NGFR, DPF3, SEL1L3, SLC6A20, MMP8, IL24, CACNA2D3, VSTM1, PECAM1, NHSL2, PSG2, P2RX3, TMEM35A, CPEB1, PXDN, DMKN, DDX3Y, ZNF542P, CHL1,
PLA2G4A, TUBB8, TRIM61, FLI1, DZIP1, KCNH7, FAT3, DPP10, CADM3, LGI3, CARD16, APBA2, DPYSL5, AP3B2, MEIS1, GPR158, FAM133A, GDF15, PTGDS, NTRK1, PPP4R3C, LOC286467, TTC9, SCN11A, GABRA2,
MACC1, FOXA2, PTGS2, ARHGAP28, NDN, ASTN1, HSD17B2, CALHM5, ROBO2, VAV1, DTNA, MMP3, ATP10A, RCAN2, GFRA2, HCLS1, RNF157, SAMD5, HLA-DRB1, CNTNAP2, CACNA1A, LRFN5, CCND2, NTRK3, SCN5A,
NPTX1, GDA, NDRG2, GABBR2, OLFM1, ZNF521, KCNH2, DES, SLAMF7, KLF8, HLA-DRB5, APBB1IP, BRINP1, LGR5, SCG3, PDX1, PRKCB, KCNIP1, INHBA, GOLT1A, TCF4, FGF13, KLHL9, HAS2, KCTD8,
UCHL1, PPP2R2B, ADGRF4, NFASC, MPZ, CPNE6, CNTN1, SPOCK1, NEFM, FBLN5, FGF12, KLHL13, SCN7A, VCAM1, SLC17A7, ISL2, PAK3, ATP1A2, PLCB4, GABARAPL3, SCN4B, CABP1, KIF5A, SCN1A, CTNNA2,
GFRA1, SLITRK5, PRPH, NSG2, PDGFB, TRPM8, GAP43, KIF5C, PCP4, GABRB3, GRIP1, KIF1A, PCDH7, PSG11, GABRG2, F13A1, S100P, KCTD14, LAMP3, CCR7, RPL10L, SYNGR1, NEFL, SLC7A4, MAGEB6,
SH2D1B, LOC100130331, ZNF804A, CACHD1, NRXN1, SULT4A1, SCN8A, ITGB2, PIRT, RTN1, SNRPN, GPR37L1, EPB41L3, MAN1A1, SNCA, ELAVL2, LOC201651, CYB5R2, GPC3, SLC35F1, SRGAP3, AMPH, ATP1A4, NTNG1, PMCH,
LARGE1, TLE4, CSNK1A1L, CASP1, CADPS, GPRC5B, LRRC4C, MYO7B, ADAM23, SERPINA5, STMN2, DPP6, ELAVL4, VAT1L, CADM1, SLITRK2, ANO4, HLA-DPB1, MAL, NCALD, SALL2, IL6R, TICAM2, NID1, HLA-DPA1,
MAOB, NUP210, RELN, MSI2, TAGLN3, NEFH, PTPRN, HTR3A, SLC16A6, ADAMTSL2, PLP1, SLC24A2, SYT16, SPX, SV2B, KCNA1, ISM1, OVOL2, TNS1, MMD2, HOXA5, KRT81, PSG8, ST6GAL1, ATP8B2,
ISL1, TAC1, SSX1, GNA14, FEZ1, IGSF3, RYR2, LRRN1, PVALB, SLC22A17, BATF, CSF3, CACNA1B, NRN1, ACSL6, ABCG4, OAS1, DOCK10, EIF1AY, H4C9, GPR85, ALOX5AP, PREX1, SORCS2, TPPP3,
JAKMIP2, MT3, THSD7A, RAB3C, MPP4, KCNA2, USP9Y, PSG6, HLA-DRA, RAMP2, ERC2, KHDRBS3, SGCD, ASB2, CPLX2, CA10, B3GALT1, DPYSL3, KCNT1, SLITRK1, CNRIP1, KCNJ3, SRGN, EBF3, ACTG2,
MIR1207, POTEF, UST, LOC100129794, LGI1, SYT15, HLA-DOA, RASSF2, BMP2, PCDHAC2, LOC644936, ENPP4, CARMIL3, SIPA1L2, SAA2, ATP9A, RAB3IL1, NCAM1, GRIK1, PRMT8, KCND3, KYNU, LRP3, RXRG, PRKG1,
HBB, HLA-DQA1, CNN1, PCSK2, LINC02915, FLJ44635, GRIA2, UNC80, ASRGL1, SNCAIP, LINC03040, COL3A1, DGAT2, CAMK2A, ADAMTS1, TSPAN7, CNMD, TMEM156, BEX1, SNAP25, VSTM2A, CPLX1, NKAIN2, SPARC, FXYD7,
VNN1, FBLN2, CYP24A1, MIR100, JPH1, THBS4, HS6ST2, PELI2, HES7, SEMA6D, MAPK8IP2, FGF5, NEBL, SUGCT, MAPK10, ELMO1, SORCS1, AGR2, KCNA4, LDB2, FAM131B, ID4, SYNPR, RET, VWC2L,
GNG2, SORBS1, CA9, OR51B5, CCL5, ADGRL3, IRX5, SERP2, GAL, IL11, CST1, SOCS2, TMEFF2, CD24, TMEM163, SUSD5, EBF1, INSC, MS4A4A, APOE, PTPRU, HSD11B1, CMTM5, VCAN, RAB17,
MTRNR2L2, RETREG1, FSD1, RBFOX1, SPP1, AQP5, PCDH18, JAKMIP1, BOC, TRARG1, SYN2, P3H3, SPDEF, HOXA10, RGS7BP, SERPINB7, HEYL, PTPRR, ELAVL3, KRT17, PALM2AKAP2, PAPPA, DMD, ANKFN1, AKR1C3,
PHACTR1, PSG1, EYA1, MAP1A, CST6, PTGER2, PTK7, MUC4, PLXDC2, PKNOX2, UBE2MP1, PLXND1, PSG3, LMO2, C6orf141, VWA5A, LZTS1, HEY1, MIR181B2, SMAD6, FOXA3, HULC, FKBP1B, PKIB, GAS7,
UCA1, PDE1A, ZNF300, IGFBP2, GPM6B, CXCL10, GATM, FGF1, LGALS12, RASD1, LBH, HSPA12A, C3, S100G, CX3CL1, SPOCK2, SEMA3E, ATP1A3, ECSCR, GALNT14, INHBB, HTRA3, OLAH, PHYHIPL, TESC,
COL4A5, LYZ, DEPDC7, SNX10, LOC284344, COL5A1, DNAJA4, MIRLET7F1, DCLK1, PTPN6, PGF, ARAP2, KCTD16, MIR214, SNORD123, ABCC3, CALCA, THSD7B, ATP6V1G3, RUNDC3A, OGN, CCDC3, SYT7, CHRDL1
